Organism: Homo sapiens
Source: CM4AI KOLF21J CRISPRi Gene Perturbation Atlas, Harmonizome

Up-regulated genes (248):
ACADL, ACTB, ADGRE3, ALS2CL, ANKRD62, APOA1, ARB2A, ARRDC2, ARSH, ASTL, ATOH7, ATP13A5, AZIN2, B3GLCT, BTBD19, BTN2A1, C12orf43, C4orf17, C9orf152, CABP5, CACNA1S, CACTIN, CAGE1, CARTPT, CATSPER3,
CCDC154, CCDC170, CCDC38, CCR9, CD300A, CD79A, CDC20B, CDC42EP5, CDHR5, CDKN2B, CEACAM8, CFAP141, CFAP45, CFAP73, CIMAP1B, CIMIP2A, CISD1, CITED1, CLCN1, CMTM3, COMT, CPNE9, CRYBA1, CXCR6, CXorf65,
CYP2R1, CYP39A1, DENND2A, DIPK1C, DMP1, DOC2B, DPF3, DRG1, DRP2, DUSP15, DUSP8, ETV2, ETV7, EXOC3L1, FAM241A, FAP, FCGR2A, FGR, FRK, FUT3, FZD1, GABRA6, GADL1, GFRA3, GHRHR,
GNLY, GPATCH8, GPR137C, GPR142, GPR162, GPR78, GPRC6A, GRAP, GRIN3B, GRM2, GTF2H4, HAPLN2, HAS1, HBD, HCRT, HGH1, HJV, HNRNPR, HPGD, HSF5, HSPA1L, HTR1E, IFIT1B, IL12RB1, ITGA10,
KCNE1, KCNF1, KCNH6, KCNK15, KCNK9, KCNU1, KCTD21, KLB, KLHL10, KLK2, KMT2C, KNG1, KRT81, LIPN, LOC122539214, LOC124902436, LRRC31, LRRC46, LRRC4C, LRRC56, MAMLD1, MAPK8IP2, MC1R, MEPE, METAP1,
MMD2, MMP9, MND1, MPST, MRPL53, MSANTD1, MTIF2, MUC15, MUC20, MUSTN1, MYF5, MYH13, MYH7B, MYOZ1, NAPSA, NGB, NGEF, NHLH1, NOL4, NPIPB9, NTRK1, NUTM2B, OOSP3, OR2B11, OR8D4,
OVCH1, OXNAD1, PADI1, PALD1, PBX1, PCDHB11, PCDHGA11, PCP4L1, PDSS2, PDZD9, PIGN, PLA2G2A, PLCXD3, PLN, PLXND1, POU5F2, PPP4C, PRKCE, PRR3, PRSS21, PRSS54, PSAP, PTGER1, RAB29, RAB37,
RAX, RBM24, RGPD3, RHOJ, RHOV, RIIAD1, RNF111, RORC, RPA4, RSPH4A, SAMD11, SAP25, SCNN1G, SEL1L2, SELE, SEPTIN10, SERPINA5, SGPP2, SIGLEC9, SIRPB2, SLC22A8, SLC23A3, SLC25A45, SLC31A2, SLC35F3,
SLX1B, SMIM10, SORBS1, SOX18, SPATA45, SPCS2, SPNS2, SPRR2F, SRL, STARD9, TCEANC2, TEKT1, THY1, TKTL2, TLR2, TLR8, TMED5, TMEM132E, TMEM150B, TMEM190, TMEM191C, TMEM45B, TMIGD3, TMPRSS11F, TMPRSS15,
TMPRSS7, TNFRSF19, TOMM20L, TPSB2, TRIM15, TRIM55, TRIM73, TSPAN32, TUBGCP3, UBOX5, UROS, USH1G, UTS2, VPS25, WFDC6, WFIKKN2, XKRX, ZC3H11B, ZNF555, ZNF587, ZNF660-ZNF197, ZNF774, ZSCAN4

Silenced gene: SECISBP2
